# BRD-K10705233_GW405833 hydrochloride_HT29_24.0_h_40.0_um

Organism: Homo sapiens
Source: Harmonizome dataset LINCS L1000 CMAP Signatures of Differentially Expressed Genes for Small Molecules
Set type: small molecule perturbation
Association: gene-small molecule associations by differential expression of gene following small molecule perturbation
Measurement: gene expression by L1000 assay

Increased expression (221):
ATF4, WIPI1, SEC62, UGDH, BLVRB, RHOF, NAMPT, SLC7A11, SMAD3, TRIM2, GRB10, INSIG1, AHNAK2, GOLGB1, STX4, CEBPG, ATF3, MAP1B, HERPUD1, ARMCX3, RAB11FIP1, PHLDA1, LAMC2, TPP1, FHL2,
ASPH, ADAMTS5, NUCB2, FADS2, RGCC, PPP1R15A, CREB3L2, SARS1, SLC2A10, CXCL8, HYOU1, WDR45, CAVIN3, IL1R1, LMO4, EIF2AK3, PCK2, VEGFA, POLD4, LDLR, AARS1, SFRP4, SERPINB2, STX1A, FXYD3,
LCN2, MAPK6, WBP1L, PSAT1, CPM, AZGP1, GFPT1, IGFBP6, CEACAM6, MFAP5, CTH, ISG20, PHLDA2, KDELR3, NMRK1, CD55, RB1CC1, FOSL2, HBP1, CDKN1A, RHOQ, RIOK3, CD9, DNAJB9, TSPAN31,
GULP1, MAP1LC3B, SNAI2, MAGED1, PGM1, CTSA, CHAC1, AKR1C1, ALDH3A1, GTPBP2, INHBE, IL1A, AQP3, LGALS3, LAMA3, GABARAPL1, RABAC1, GAB2, ACKR3, SLC3A2, KRT6A, ARF4, KLF4, HPGD, DDIT4,
KLHL24, MUC4, PYGB, SLC7A5, FTH1, H2AC6, HBEGF, APOD, ASNS, CYB5R1, S100A12, ARFGAP3, DHRS3, NPC1, IGF2R, MAFF, BNIP3L, YIPF6, WDR13, FOSL1, SQSTM1, CARS1, IRS2, EIF4EBP1, CEBPA,
LARP6, PDGFRL, HMGCS1, ADM, NEU1, IFRD1, SAT1, SFN, CTSD, JAG1, CXCL5, TUBB2A, ARHGEF2, HTATIP2, NDRG1, PSAP, DUSP5, GALE, LHFPL2, MUC5B, YPEL5, TACC2, SEC31A, PIR, CCPG1,
G0S2, TRIM29, RELB, TMEM45A, ENTPD4, WARS1, RRBP1, 1060P11.3, GFPT2, ENPP1, SLC33A1, MLPH, CTSL, DDIT3, ABLIM1, COL5A2, PLAU, GARS1, FADS1, NNMT, TSKU, CKAP4, KLF5, PLPP3, CDK2AP2,
AKR1C2, HMOX1, BASP1, KRT17, TSC22D3, MTSS1, FKBP11, UCHL1, MAGED2, COMP, COPA, NUPR1, FNDC3B, P2RX4, TRIB3, MIR22HG, KCNK1, UPP1, SEC24D, GCNT3, PCSK5, CALU, SOD2, SMOX, LY96,
PDLIM4, AKR1B10, S100P, TRIB1, PJA2, S100A14, RAP1GAP, LAMB3, GLRX, PPIB, P4HA2, PLD3, MVP, HSPA13, RRAGC, IDS, DNAJB2, FOXO3, TNFAIP6, HBB, MB

Decreased expression (244):
RAD51, AURKA, HMGB1, LIG1, SHCBP1, KIF20A, RAN, RACGAP1, LEPR, SRSF1, CDCA4, TYMS, CTNNAL1, LMNB1, GEMIN4, NUP205, DSCC1, DDB2, ITM2A, NUP107, HMMR, MCM6, TMPO, MTHFD1, HELLS,
FABP1, KIF2C, MIS18A, SKP2, FABP5, KCTD12, C7, TYRP1, RRM1, PDSS1, DLGAP5, KIF11, BRCA1, H4C3, MSH6, AHCY, GUCY1A1, CENPE, NUP210, CDK1, HNRNPAB, PRAME, SRSF2, KIF4A, KIF18B,
SUV39H1, MCM2, POLD1, PARP2, CKAP2, TOP2A, RPA2, CHEK1, PCLAF, ZWINT, NUSAP1, LMNB2, OIP5, TTK, FEN1, BLM, POLR3K, CDC45, CDC25A, MKI67, HLA-DQB1, HMGB2, MCM10, BUB1, LSM6,
NME1, CENPA, CDT1, CENPF, SORL1, EXOSC9, MAD2L1, PA2G4, HAT1, CYTL1, PPAT, NME4, CDC6, HADH, RNASEH2A, CDC7, GTSE1, CCNF, MARCKSL1, FGFR3, POLE, CSE1L, CHAF1A, UBE2C, EFEMP1,
NCAPH, DUT, CENPN, SMAD1, ASPM, LSM3, NUP93, NR2F1, TACC3, SPDL1, KIF14, PAICS, SRSF7, CAD, SESN1, ZWILCH, IL17RB, SPC25, TIMELESS, PRKD3, NOP56, A2M, MELK, RRM2, FAM111A,
CCL19, CDKN3, MSH2, HMGN3, CDCA8, HES1, CYB5A, MCM3, CCNA2, RGS1, MCM5, RFC4, KPNA2, SEPTIN11, EMP2, HSD17B11, TIPIN, TRIP13, EZH2, VRK1, BIRC5, TK1, PRIM1, HERC5, MYBL2,
MYH10, FANCI, UBR7, CHAF1B, CHEK2, PPIH, SNRPE, CIT, MCM4, NR2F2, EED, CDCA3, DNA2, DPYD, RPA3, CCNG1, CEP55, SMC4, DHFR, FANCA, CCNE2, PLK1, UMPS, ASF1B, KIF23,
AURKB, IL13RA2, NCAPG, POLA2, STMN1, SLC5A6, KIF15, DCK, MCM7, SPAG5, RELN, DTL, RPIA, SNRPD1, PRC1, KIFC1, SCML1, HACD3, TMEM97, TROAP, PXMP2, PLK4, PARP1, ARHGDIB, CTPS1,
RFC2, MCAM, DBF4, NCAPD3, SMC2, PTTG1, LOXL1, NEK2, RFC5, ATAD2, TPX2, F2R, EXO1, NFIB, SNRPF, TSEN2, DNMT1, RANBP1, HPRT1, ORC6, UNG, TBC1D4, GINS2, PASK, FBXO5,
NUDT1, DONSON, NCAPG2, ESPL1, TDP1, DNAJC9, RFC3, FOXM1, PBK, HJURP, TRIM14, PCNA, GATA2, GINS1, BARD1, CENPU, MYBL1, GATM, H2AX
